Organism: Mus musculus
Source: Enrichr library RNAseq Automatic GEO Signatures Mouse
Set type: genes differentially expressed between conditions of a GEO RNA-seq study

Up-regulated or higher (250):
Mdm2, Ccn2, H2ac23, Ier2, Csrnp1, Prkx, Pfkfb3, Adnp2, Lysmd3, Tnfsf18, Tob1, Tgif1, Nkrf, Trp53inp2, Yrdc, Cyp26b1, Dusp6, Dusp16, Osgin1, Klf11, Zbtb21, Tcim, Ptger4, Cish, Rap2b,
Cfap43, Pde4b, Nfil3, H3f3b, Adm, Plk3, Prn, Idi1, Zfp747, Zfp9, Nt5dc3, Phlda1, Itpkc, Hoxb2, Pdp2, Dcun1d3, Stil, Zbtb11, Relt, Azin1, Thbs1, Maff, Gem, Il6, Nabp1,
Hmgcr, Zrsr2-ps1, Map3k14, Klf9, Ier3, Bdnf, Rabgef1, Pxdc1, Sertad1, Ubc, Mcl1, Fosl1, Mx2, Edn1, Dact1, Adamts1, Inhbb, Ankrd1, Arc, Ptp4a1, Egr3, Gm9795, Lin7c, Vps37b, Birc3,
Sertad3, Nfkbie, Taf7, Rel, Irf1, Zkscan5, Hk2, Skil, Mpp2, Arid5a, Zfp869, Cttnbp2nl, Raph1, Tnfaip3, Dnajb5, Ddit4, Nr4a3, Sc5d, Cpeb2, A930002H24Rik, Junb, Smcr8, Btg1, Ch25h, Vegfa,
Fos, Ubap1, Klf13, H3c14, Gm14735, Pim3, Csf2, Plaur, Ackr3, Pdk4, Zfp438, Fam53c, Jund, Lpar6, Srrm4, Stk35, Rbx1-ps, Spty2d1, Fosl2, Ifrd1, Pdgfb, Zfp36, Dnajb1, Pim1, Ell2,
Gm8486, BC005561, Mafk, Ccl2, Zfp948, Dusp10, Coq10b, Enc1, Mxd1, Ccl7, Rnd3, Atl2, Ppp1r15a, Cdkn1a, Usp53, Gm20695, Rsad2, Ptgs2, Dusp4, Mapk6, Phf19, Ppm1d, Ifit2, Dusp1, Hmgcs1,
Tiparp, Rassf1, F3, Dusp2, Utp14b, Hes1, Bcl6, Zc3h10, Chka, Gadd45g, Atxn7, Trim39, Rasgef1b, Topors, Rbm47, Trib1, Rgs16, Zfand2a, Tnfrsf12a, Tgif2, Peli1, Klf10, Zfp36l1, Nr4a2, Dusp5,
Klf6, Zfp655, Rhou, Pvr, Ccn1, Cxcl1, Fgf7, Plk2, Creb5, Serpine1, Ccdc184, Gdf15, Ifit1, Inka2, Gfod1, Nfkbia, Insig1, Bhlhe40, Zfp941, Pip5k1a, Lif, Id3, Bcl10, Jun, Sde2,
Epha2, Errfi1, Atf3, Atf4, Usp36, Btg2, Filip1l, Gprc5a, Ccnl1, Zfp248, Tmc7, Ier5, Tnfsf9, Zfp263, Nr4a1, Slc20a1, Rhob, Slc2a1, Trp53inp1, Fst, Eif1ad3, Dnajb4, Ier5l, Gdnf, Lrrn4cl,
Amigo3, Lpin1, Tubb2b, Mat2a, Nfe2l2, Arl5b, Egr2, Fbxo34, Tubb2a, Homer1, Etv3, Hsd17b7, Ereg, Ets2, Gm7008, Foxo3, Noct, Slc25a25, Dusp8, Pnrc1, Nuak2, Has2, Ldlr, Cxcl10, Pmaip1

Down-regulated or lower (250):
Ppm1m Gm28042 Mettl27 Kcnip2 Isoc1 Sv2a Pisd-ps1 Smug1 Alg2 Gm8730 Bmf Gm17022 BC037034 Pnpla6 D930048N14Rik Dgke Agbl3 Dipk1b Gm5977 Extl2 6430550D23Rik Tmem80 Dynlt1c Saal1 Acrbp
Gm28308 Rps2-ps10 Npas1 Slc35b4 Creld1 Asic1 Slc2a4rg-ps Pnldc1 Smoc2 Gm14443 Etaa1 Slc25a27 Ugt1a1 Pdcd4 Marchf8 Sspn Nek8 Haghl Snn Prtg Arhgef4 Chpf2 Luc7l3 Slc60a2b Rell2
Mss51 Gm11824 Tmem35b Gm28557 Pck2 9930012K11Rik Thsd1 B3gat2 Sh2d5 Hoxb5 Trmu Lpcat1 Gm14445 Tia1 Slc26a1 Tbc1d14 Gm12258 Gm13690 Hoxb6 Zfp560 Gdpd3 Izumo4 Hdac10 Ccnj Cwc22
Gm5540 Fbxl9 Tyw3 Lsr Alg10 Gm18284 Mtfmt Sptbn2 Amt Zfp85 Tspyl4 Arhgef9 Gm14632 AC133103.2 Nrde2 Napb Galnt9 Zfp101 Sec31b 3110067C02Rik Gm8116 Dgcr8 Pwwp3a Gdpgp1 Dnajb7
Tlcd3a Lat Gm16459 Ddhd2 Rab25 Acaa1a AC149090.1 Smim5 Rbmx Mkrn3 Tusc2 Cemip2 Lysmd4 Gm10259 Fbxl6 Ak4 Mthfs Gm2735 Spr-ps1 Axin2 Tmem181a Dnajc18 Gm2026 Snx32 Gm14391
Ifitm5 Pnisr Fastkd1 Adam1a Lime1 Ccdc163 Dnd1 Vldlr Sel1l 5330438D12Rik Gm13199 Sirt4 Hoxa9 Zfp251 Mlec Mtcp1 Syt12 Gm6483 Ankrd16 Gpr135 Ankrd23 Rps13-ps4 Tnfrsf14 Dph7 Smpd5
Phkg2 Ache Gm2897 Mtx3 Mfap4 Fam76b 5730596B20Rik BC035947 Pcdhgc5 Cyb561d1 Wdr97 Cd59a Hira Tcea2 Mettl17 Skp2 Slc29a2 Tbx6 Pcyox1l Ppp1r3c L3mbtl2 Cxcl12 Gm4294 Syne4 Gm10147
Cfp 2610005L07Rik Cwc22rt3 Guf1 Msto1 Nova2 Tceanc Tmem106b 4930518I15Rik Gm18290 Slc67a2 Emilin1 Pdzk1ip1 Nrcam Itpa-ps1 Nscme3l Gm14300 Gapdhs Slc7a8 Gpr146 Lrrc45 Snapc3 Ndst2 Scarb2 Ly75
Ankrd39 Tstd1 Tmem101 Epdr1 Stambp-ps1 Gpr173 Lpar4 AC139131.1 Ccdc158 Tmem240 Gatd1 Wdr24 Pms2 Ogt Cyb5r1 Rsrp1 Ces2d-ps Zfp784 Vma22 A930004D18Rik Polr3g Zfp41 RP23-328F3.4 Mgat3 Dennd11
Arhgap8 Glg1 9330151L19Rik Pla2g2e Gm20683 Atmin Gm2673 Rpl30-ps1 Gpr162 Parp1 Uggt2 Abtb1 Sft2d3 3830408C21Rik Hoxa10 Cd46 Rpl17-ps8 Ssxb16 Slc16a4 Zfp472 Zfc3h1 Wdr13 Sfxn2 Arglu1 Dll1

Gene list: Stress Serum Deprived Fibroblasts GSE55776 1
Study: GSE55776
